Organism: Homo sapiens
Source: Harmonizome dataset Carcinogenome Chemical Perturbation Carcinogenicity Signatures
Set type: small molecule perturbation
Association: gene-small molecule perturbation associations by differential expression of gene following small molecule perturbation
Measurement: gene expression by L1000 assay

Increased expression (144):
CDPF1, SESN1, RGS2, INPP1, WIF1, DDB2, LRP10, DYRK3, SPAG4, DUSP14, DNAJB2, AEN, FDXR, GRN, GPC1, PMAIP1, CNPY3, ABHD4, BAX, POLD4, PRKX, NOSIP, ST6GALNAC2, CCP110, GPER1,
SKIC2, MEA1, MRPL33, MDM2, MICALL1, PSME2, ACADVL, PEX11A, RALGDS, GALE, TWF2, PHLDA3, FHL2, FPGS, WHRN, RING1, PTGS2, NINJ1, FIS1, SPATA20, GSTZ1, DMTN, XPC, MINDY1, P4HTM,
TNFRSF10B, P4HA2, AAAS, ULK1, HDHD3, VGLL4, APOBEC3C, TRIM22, PLK2, MYL5, TCEA2, TUBB6, TINF2, DKK4, TBX3, NISCH, PPME1, TPD52L1, CEMIP2, SMAD3, INPP5E, STARD3, DGKA, BORCS8, FAM131A,
CASP9, CHPF, AAMDC, SLC25A4, ZDHHC11B, KLHL36, MKNK1, SPACA9, GNAI1, MSX2, TP53I3, PLK3, SEC14L2, BTG2, MZT2B, RPS27L, MEPE, ZNF79, AMZ2, PDIA2, CDK20, UBXN6, ORMDL2, TNFSF8, OGDHL,
TRIAP1, PTCRA, MSL1, TM7SF2, KLHDC2, REEP2, SLC25A22, IRF3, RABGGTA, CDK9, TKFC, IL1B, TUBG2, CYP3A5, RNPEPL1, IZUMO4, ABCB6, LOC124904942, FUZ, APLP1, ST20-MTHFS, MZT2A, GALNS, NLRX1, FAT1,
TXLNA, MCOLN1, CIDEB, APBB3, CDK5RAP3, MYH7B, MYL3, REG1B, CDH22, IRS1, BBLN, DES, CCS, UBE2L6, MLLT11, MLF2, ABCA7, ACADS, RGS14

Decreased expression (111):
- MSRA (methionine sulfoxide reductase A)
- CTNND1 (catenin delta 1)
- RPIA (ribose 5-phosphate isomerase A)
- PSRC1 (proline and serine rich coiled-coil 1)
- TARBP1 (tRNA guanosine 2 -O-methyltransferase TARBP1)
- TMX2 (thioredoxin related transmembrane protein 2)
- INPP4B (inositol polyphosphate-4-phosphatase type II B)
- ATF6 (activating transcription factor 6)
- LBR (lamin B receptor)
- UBE3C (ubiquitin protein ligase E3C)
- HSD17B11 (hydroxysteroid 17-beta dehydrogenase 11)
- TSPAN3 (tetraspanin 3)
- CDC20 (cell division cycle 20)
- VPS28 (VPS28 subunit of ESCRT-I)
- PLK1 (polo like kinase 1)
- AURKA (aurora kinase A)
- S100A8 (S100 calcium binding protein A8)
- MCM3 (minichromosome maintenance complex component 3)
- CLCC1 (chloride channel CLIC like 1)
- ASCC3 (activating signal cointegrator 1 complex subunit 3)
- MSMO1 (methylsterol monooxygenase 1)
- ANO10 (anoctamin 10)
- KIF15 (kinesin family member 15)
- TCTA (T cell leukemia translocation altered)
- KIF4A (kinesin family member 4A)
- MNAT1 (MNAT1 component of CDK activating kinase)
- TOP2A (DNA topoisomerase II alpha)
- CDC25B (cell division cycle 25B)
- UBE2C (ubiquitin conjugating enzyme E2 C)
- DDIT4 (DNA damage inducible transcript 4)
- EPHB2 (EPH receptor B2)
- SNX5 (sorting nexin 5)
- SMARCC1 (SWI/SNF related BAF chromatin remodeling complex subunit C1)
- GPHN (gephyrin)
- SSBP2 (single stranded DNA binding protein 2)
- BASP1 (brain abundant membrane attached signal protein 1)
- CCNA2 (cyclin A2)
- FAT4 (FAT atypical cadherin 4)
- ANKS1A (ankyrin repeat and sterile alpha motif domain containing 1A)
- VDAC1 (voltage dependent anion channel 1)
- RBM6 (RNA binding motif protein 6)
- ZMYM1 (zinc finger MYM-type containing 1)
- RTN3 (reticulon 3)
- DNAJA3 (DnaJ heat shock protein family (Hsp40) member A3)
- UFM1 (ubiquitin fold modifier 1)
- INSIG1 (insulin induced gene 1)
- ARB2A (ARB2 cotranscriptional regulator A)
- ELOVL6 (ELOVL fatty acid elongase 6)
- ABCC4 (ATP binding cassette subfamily C member 4 (PEL blood group))
- SSRP1 (structure specific recognition protein 1)
- NCALD (neurocalcin delta)
- CASK (calcium/calmodulin dependent serine protein kinase)
- NFIL3 (nuclear factor, interleukin 3 regulated)
- MSN (moesin)
- ERG (ETS transcription factor ERG)
- KPNA3 (karyopherin subunit alpha 3)
- NVL (nuclear VCP like)
- MKKS (MKKS centrosomal shuttling protein)
- USP39 (ubiquitin specific peptidase 39)
- GTPBP8 (GTP binding protein 8)
- CTCF (CCCTC-binding factor)
- TTC27 (tetratricopeptide repeat domain 27)
- NUP93 (nucleoporin 93)
- OBI1 (ORC ubiquitin ligase 1)
- HMGCR (3-hydroxy-3-methylglutaryl-CoA reductase)
- RRP15 (ribosomal RNA processing 15 homolog)
- MSH2 (mutS homolog 2)
- CEP192 (centrosomal protein 192)
- FAR2 (fatty acyl-CoA reductase 2)
- TMEM135 (transmembrane protein 135)
- PHKB (phosphorylase kinase regulatory subunit beta)
- NUP205 (nucleoporin 205)
- KIF14 (kinesin family member 14)
- LEPROTL1 (leptin receptor overlapping transcript like 1)
- CRK (CRK proto-oncogene, adaptor protein)
- AURKB (aurora kinase B)
- DNAJC24 (DnaJ heat shock protein family (Hsp40) member C24)
- DET1 (DET1 partner of COP1 E3 ubiquitin ligase)
- PTK2 (protein tyrosine kinase 2)
- ARMCX5 (armadillo repeat containing X-linked 5)
- TIPARP (TCDD inducible poly(ADP-ribose) polymerase)
- SH3D19 (SH3 domain containing 19)
- BIRC5 (baculoviral IAP repeat containing 5)
- ARHGAP12 (Rho GTPase activating protein 12)
- EXOSC8 (exosome component 8)
- PPARG (peroxisome proliferator activated receptor gamma)
- C2CD5 (C2 calcium dependent domain containing 5)
- TSPAN8 (tetraspanin 8)
- NHLRC2 (NHL repeat containing 2)
- SRBD1 (S1 RNA binding domain 1)
- TAC4 (tachykinin precursor 4)
- AKAP12 (A-kinase anchoring protein 12)
- FIRRM (FIGNL1 interacting regulator of recombination and mitosis)
- SCYL3 (SCY1 like pseudokinase 3)
- ATP1A4 (ATPase Na+/K+ transporting subunit alpha 4)
- TOX3 (TOX high mobility group box family member 3)
- COG5 (component of oligomeric golgi complex 5)
- ELP4 (elongator acetyltransferase complex subunit 4)
- APBB2 (amyloid beta precursor protein binding family B member 2)
- METTL18 (methyltransferase 18, RPL3 N3(tau)-histidine)
- COL4A1 (collagen type IV alpha 1 chain)
- PIBF1 (progesterone immunomodulatory binding factor 1)
- GNE (glucosamine (UDP-N-acetyl)-2-epimerase/N-acetylmannosamine kinase)
- ACLY (ATP citrate lyase)
- FOXJ3 (forkhead box J3)
- FTO (FTO alpha-ketoglutarate dependent dioxygenase)
- CANX (calnexin)
- PAXIP1 (PAX interacting protein 1)
- MYLIP (myosin regulatory light chain interacting protein)
- METTL4 (methyltransferase 4, N6-adenosine)
- CASP8AP2 (caspase 8 associated protein 2)

Gene list: CRCGN015_MCF10A.WT.HP_24H:M23
4-nitropyrene 33.98 um perturbation at 24 h in MCF10A.WT.HP (Carcinogenome)
